# Traps Il-8 Il-1 Bronchial GSE124378 1

Organism: Homo sapiens
Source: Enrichr library RNAseq Automatic GEO Signatures Human
Set type: genes differentially expressed between conditions of a GEO RNA-seq study

Up-regulated or higher (250):
AACSP1, ABCB6, ABHD14B, ACAT1, ACSS1, ADAD2, AKR1B10, AKR1C1, ANGPT1, ANKH, ANKK1, ANKRD35, ANXA8L1, APLN, APPL1, ARHGAP35, ARHGEF37, ASAP3, ATL1, ATOH8, ATP10D, ATP6V1B1, BCL11B, BHLHE41, BLVRA,
BMP7, BOLA3, C14orf132, C1orf21, C3orf18, CA12, CAMK1D, CAMKK1, CASTOR1, CAV1, CAVIN1, CAVIN2, CCDC3, CCL28, CDC20P1, CDON, CELSR2, CEP20, CHCHD3, CIAO2A, CKAP2, CKMT2, CLDN8, CLYBL, COQ9,
CPXM2, CRHR1, CXXC5, CYP26A1, DAPK2, DCAKD, DCXR, DDIT4L, DEPTOR, DGLUCY, DLK2, DLL1, DTNB, DUSP9, EBP, ECI2, EDARADD, EEF2K, EFEMP1, EFHD1, EGFR, ERLIN1, ESD, ESRRG, FABP5,
FAT4, FGFBP1, FGFR3, FKBP5, FLG, GALNT10, GCHFR, GCLC, GHR, GNPTAB, GOT1, GPD1L, GPX2, GSTA4, GUCY2D, HMCN1, HSD11B2, HSPA4L, ID2, ID3, ID4, IGFBP5, IL20RB, IMPA2, INKA1,
IRX3, ITPRIPL1, IVNS1ABP, JADE1, JAG2, JPH2, KANK1, KCNJ16, KISS1R, KRT10-AS1, KRT5, LDLRAD1, LGR4, LIFR, LPAR3, LRIG3, LRP4, LYLDT1, MAP7D2, MCC, MCRIP2, MECR, MED24, MICAL3, MLLT3,
MPC1, MPC2, MPP2, MRPS6, MT3, MTARC2, MTSS1, MXRA5, MYO19, NDUFA8, NDUFAF4, NFIA, NFIB, NGFR, NHERF1, NKD1, NLGN4X, NMNAT3, NPNT, NRG1, NT5DC1, OGDHL, OLFML2A, OSBPL1A, P2RY2,
PAK6, PALM, PBX1, PCP4L1, PDCD4, PDE4DIP, PDHA1, PDK2, PDPR, PFKM, PIK3R1, PIK3R2, PITPNM3, PLA2G4F, PLCD4, PLIN1, PNCK, POU2AF1, POU2AF3, PPARGC1A, PPP1R3C, PRCP, PRR15L, PRTFDC1, PTGS1,
PTHLH, PTP4A3, PTPRS, PTTG1, QTMAN, RAB15, RAB20, RAB7B, RAC3, RASA4, RCBTB2, RHBDL1, RHOV, RILP, RP11-949J7.8, RPRM, RTN4RL1, RXRA, S1PR5, SDC2, SEMA6A, SERPINF2, SESN3, SLC16A5, SLC22A15,
SLC25A12, SLC25A4, SLC28A1, SLC29A1, SLC2A4, SLC5A3, SLC6A6, SNAI2, SNTB1, SNX7, SOX12, SSBP2, SSPN, ST3GAL5, SUCLG1, SUSD4, SYBU, SYNC, SYNGR1, SYT12, SYTL3, TARS3, TBC1D2B, TEX2, TFEB,
TIMP3, TMEM123, TMEM37, TMEM38A, TMEM63C, TNFSF12-TNFSF13, TP63, TPM2, TRIM16L, TRIM2, TSC22D3, TSPAN7, UBAC1, UGT1A6, VAV3, VMA22, WDR41, WNT10A, WNT3A, WNT4, WNT5A, ZBTB7C, ZMYM3, ZNF436, ZNF488

Down-regulated or lower (250):
KLK10, TMC1, GOLGA7B, CRCT1, BAIAP2L1, NPFFR2, TIMP2, GTF2IP4, KLK7, CDC42EP2, PLEK2, GPSM1, CDC42EP5, HDAC9, PLSCR1, CD55, SH3BGRL3, MARCKSL1, CD5, GRAMD2B, LBH, IL1R2, F2RL1, GPAT3, SEMA3D,
MET, MIEF2, ARNT2, SERPINB1, RAB33A, DKK1, RNASE7, NABP1, IL1RN, HSPH1, PIK3AP1, HSPA7, F3, ABHD11, PHLDA1, SEMA7A, ADGRF4, GDF15, USP6NL, TREM1, LIF, DHRS9, OSBPL3, TFPI2, TPRA1,
PPP2R5B, WFDC12, DAPP1, SOX9, SLAMF7, C11orf96, TEAD1, JUP, TNFAIP3, MMP10, CORO7, MCU, RP11-561B11.2, RNF103, TPM4, SCEL, KCTD5, RNF222, ELOVL4, NRIP3, CEACAM5, FUT1, MYH16, RTKN2, RP4-583P15.15,
SOX4, SAMD4A, NT5C2, FSTL3, CLCF1, SMIM5, PLS3, HSPA1A, SRPK1, DLL4, CAP1, CSNK1E, PLEKHN1, ETV4, GPCPD1, NT5E, LCE3E, PLAU, LRATD1, LPIN1, CARD11, FMNL1, MYO6, METRNL, ZNF365,
NCF1, TGFB1, STK38L, IL23A, MGLL, SBSN, RAPGEF2, CSF2, ANKRD36C, DPP9, SERPINB2, IRAK2, BMAL2, CD200, AP005901.1, SPRR1B, ADAMTS14, TUFT1, CEACAM1, SOCS3, COX6B2, LMBR1L, IL36A, LMO7, IL36RN,
MYEOV, ISG20, B4GALNT3, IL32, PPP1R18, DAPK3, EDN1, L3MBTL3, BACH2, PHLDA2, IL36G, PTPRH, APOBEC3A, EIF3EP2, APOBEC3B, MAP2, CAPN14, TMCC3, GALNT5, SERPINB8, HELZ2, WFDC5, RIPOR3, HSPA1B, ESAM,
STX11, TIAM1, MAP4K4, CCL5, LAMC2, STEAP4, G0S2, TJP2, NOG, MISP, VAV1, ABLIM3, CLCA4, DUSP4, EREG, TMEM154, CRB3, CDKN2B, UBE2D1, HMGN2P46, EPHB3, MYL12A, HAS2, ACTB, RELT,
SLC6A14, CORO1A, CHAC1, SH3TC2, CLMP, MAP3K8, GOLT1A, COXFA4L3, PTGS2, SPHK1, FST, ATG2A, RPTN, MYD88, SLC20A2, DUSP14, LAMB3, SH2D3A, ATOSA, RND1, MMP9, TRPV3, CLDN4, S100A16, ANXA3,
ADGRF1, TMSB4X, ECM1, GTF2IP1, PIK3IP1, CAMK2N1, ZSWIM4, HSPA6, LRP10, CXCL8, FTH1, DKK4, ZFP57, GCH1, ELK3, BIK, SLAMF9, ANKLE2, TLR2, KRT17, CBLC, CEMIP, CARD10, ABTB1, PLK3,
PPP1R14C, GJB4, GPR132, CTD-2135J3.4, KIFC3, FGD6, SPRR2A, MAFF, KIF21B, GLIPR1, CCND1, RASD1, RNF122, CHST2, SPRY4, DMKN, MICAL2, PITX1, RASSF2, OSBP2, SLCO4A1, PLAUR, NWD2, CYTH2, ADAM8

Study: GSE124378
